CPC012 HA1E 6H-t5220758-10.0
Homo sapiens, Enrichr library LINCS L1000 Chem Pert

Set type: genes differentially expressed after treatment with a drug or compound
Resource: https://clue.io/

Up-regulated or higher (96):
- ATF5 (activating transcription factor 5)
- KERA (keratocan)
- TGM2 (transglutaminase 2)
- CEP76 (centrosomal protein 76)
- DTL (denticleless E3 ubiquitin protein ligase adapter)
- DNMT1 (DNA methyltransferase 1)
- AKAP13 (A-kinase anchoring protein 13)
- ATF7IP2 (activating transcription factor 7 interacting protein 2)
- AGL (amylo-alpha-1,6-glucosidase and 4-alpha-glucanotransferase)
- KAT7 (lysine acetyltransferase 7)
- LRP3 (LDL receptor related protein 3)
- MPZL1 (myelin protein zero like 1)
- ITCH (itchy E3 ubiquitin protein ligase)
- IL13RA1 (interleukin 13 receptor subunit alpha 1)
- TCF21 (transcription factor 21)
- PTMA (prothymosin alpha)
- ABCC6 (ATP binding cassette subfamily C member 6)
- ITIH3 (inter-alpha-trypsin inhibitor heavy chain 3)
- PATJ (PATJ crumbs cell polarity complex component)
- HHLA1 (HHLA1 neighbor of OC90)
- HSPH1 (heat shock protein family H (Hsp110) member 1)
- CDK13 (cyclin dependent kinase 13)
- NBR1 (NBR1 autophagy cargo receptor)
- PTGDR (prostaglandin D2 receptor)
- SIGLEC8 (sialic acid binding Ig like lectin 8)
- PRY (PTPN13 like Y-linked)
- CLCNKB (chloride voltage-gated channel Kb)
- NASP (nuclear autoantigenic sperm protein)
- DICER1 (dicer 1, ribonuclease III)
- DCAF11 (DDB1 and CUL4 associated factor 11)
- KHDRBS3 (KH RNA binding domain containing, signal transduction associated 3)
- KCNQ1 (potassium voltage-gated channel subfamily Q member 1)
- AAGAB (alpha and gamma adaptin binding protein)
- KIDINS220 (kinase D interacting substrate 220)
- MAP7D3 (MAP7 domain containing 3)
- NEU2 (neuraminidase 2)
- PPP1R7 (protein phosphatase 1 regulatory subunit 7)
- PTK2B (protein tyrosine kinase 2 beta)
- ATN1 (atrophin 1)
- DNAJC6 (DnaJ heat shock protein family (Hsp40) member C6)
- ARHGAP12 (Rho GTPase activating protein 12)
- P2RX5 (purinergic receptor P2X 5)
- VHL (von Hippel-Lindau tumor suppressor)
- ZZEF1 (zinc finger ZZ-type and EF-hand domain containing 1)
- PRPF18 (pre-mRNA processing factor 18)
- ATG12 (autophagy related 12)
- PACC1 (proton activated chloride channel 1)
- ZNF10 (zinc finger protein 10)
- EHD2 (EH domain containing 2)
- HTR5A (5-hydroxytryptamine receptor 5A)
- MARS1 (methionyl-tRNA synthetase 1)
- FRMPD1 (FERM and PDZ domain containing 1)
- IGHM (immunoglobulin heavy constant mu)
- EPHA3 (EPH receptor A3)
- ZNF821 (zinc finger protein 821)
- FAM234B (family with sequence similarity 234 member B)
- IL16 (interleukin 16)
- MAP2K2 (mitogen-activated protein kinase kinase 2)
- QKI (QKI, KH domain containing RNA binding)
- EPAS1 (endothelial PAS domain protein 1)
- INO80B (INO80 complex subunit B)
- ABI2 (abl interactor 2)
- TCP10L (t-complex 10 like)
- ITGA2B (integrin subunit alpha 2b)
- NPBWR2 (neuropeptides B and W receptor 2)
- MTMR7 (myotubularin related protein 7)
- PMP22 (peripheral myelin protein 22)
- NCR3 (natural cytotoxicity triggering receptor 3)
- CACNB2 (calcium voltage-gated channel auxiliary subunit beta 2)
- TAPBPL (TAP binding protein like)
- TANK (TRAF family member associated NFKB activator)
- WASHC3 (WASH complex subunit 3)
- C6orf62 (chromosome 6 open reading frame 62)
- MEIS3P1 (Meis homeobox 3 pseudogene 1)
- BAG3 (BAG cochaperone 3)
- ATP2A3 (ATPase sarcoplasmic/endoplasmic reticulum Ca2+ transporting 3)
- CTSE (cathepsin E)
- ALG8 (ALG8 alpha-1,3-glucosyltransferase)
- FMO5 (flavin containing dimethylaniline monoxygenase 5)
- VAMP2 (vesicle associated membrane protein 2)
- CEP104 (centrosomal protein 104)
- CDC14A (cell division cycle 14A)
- MSX1 (msh homeobox 1)
- CCND2 (cyclin D2)
- EPS8 (EGFR pathway substrate 8, signaling adaptor)
- AASS (aminoadipate-semialdehyde synthase)
- ADCY9 (adenylate cyclase 9)
- PMS2P5 (PMS1 homolog 2, mismatch repair system component pseudogene 5)
- NPRL3 (NPR3 like, GATOR1 complex subunit)
- UBR7 (ubiquitin protein ligase E3 component n-recognin 7)
- AAK1 (AP2 associated kinase 1)
- DKFZP434A062 (uncharacterized LOC26102)
- ALG12 (ALG12 alpha-1,6-mannosyltransferase)
- TBC1D15 (TBC1 domain family member 15)
- JMJD7 (jumonji domain containing 7)
- AFF1 (ALF transcription elongation factor 1)

Down-regulated or lower (55):
EIF2S2, DCUN1D4, CHKA, HLF, IGFBP1, FAIM, REX1BD, SYNRG, AICDA, IL1RN, DHX29, ATG9A, CPNE3, CILP, PPIG, EFNB1, ATP6V0A2, DDR1, IGFBP2, SMYD3, GFPT1, FOXM1, CD69, ELL, FEZ2,
CGRRF1, TWF2, CDH4, CASC3, CHD7, PRKAR1B, RAE1, CACNB1, ACSBG1, PDIA6, GATD3, PSMD9, ARHGAP25, SPR, COMT, CYLD, FOS, CCL18, PSMD4, FRMPD4, ELOVL6, CREB3L1, EIF2D, APRT, CHRNA3,
PRKCQ, HLTF, GABRA4, CNTNAP1, BGN
